# CPOX

Organism: Homo sapiens
Source: Harmonizome dataset LINCS L1000 CMAP CRISPR Knockout Consensus Signatures
Set type: gene perturbation
Association: gene-gene associations by differential expression of gene A following perturbation of gene B
Measurement: gene expression by L1000 assay

coproporphyrinogen oxidase. The protein encoded by this gene is the sixth enzyme of the heme biosynthetic pathway. The encoded enzyme is soluble and found in the intermembrane space of mitochondria. This enzyme catalyzes the stepwise oxidative decarboxylation of coproporphyrinogen III to protoporphyrinogen IX, a precursor of heme. Defects in this gene are a cause of hereditary coproporphyria (HCP).[provided by RefSeq, Oct 2009] (NCBI Entrez Gene Database, 1371)

Increased expression (250):
LCN2, LTF, RPS4Y1, IGFBP2, CFB, CYP1B1, PITPNC1, SNCA, CCL20, S100A9, CHI3L1, RNF167, ACP3, MT1E, CRYM, TARP, CHAC1, RARRES1, PDZK1IP1, MAL, MT1G, AZGP1, KLK3, NUDT9, AKAP12,
GYPC, CIAO3, WDR7, SYBU, MT1HL1, REG1A, ST6GAL1, DCXR, OLFM4, HERPUD1, KLK2, BPHL, MAMLD1, VPS51, UCHL1, NME4, AMACR, MSMB, CFI, SLC4A4, PLBD1, TM7SF2, C1orf115, H2AC25, MT1X,
DPEP1, STEAP1, FGFR4, MT1F, IFITM3, FASN, S100A12, POLR2D, SERPINB6, MMP9, IGLL1, IL7R, MT1H, USP18, NPY, MT1M, FCN1, ASRGL1, BBOX1, EIF1AY, UBE2L6, RASGRP1, ATP6V0E2, NOX4, PLAAT4,
TRIB2, TTC38, ALDH1A3, CNPY3, KDM5D, TNFSF10, LZTS3, ASS1, NUPR1, ACAP1, GCAT, SMS, SLC44A4, CBS, GADD45G, APOL2, MAGEH1, HS3ST3A1, MT2A, CXCL1, GPER1, TMT1A, CST7, AAMDC, MMP7,
FXYD2, CD2, SLC4A1, CDH6, LPAR6, PENK, DDX11, LYRM4, HMGCS1, WBP2, CX3CL1, CCR2, IFITM2, C1orf54, ELF3, RAI2, STIMATE, HDAC9, PRTN3, PIEZO1, SEC14L2, PALM, NDRG1, KLK11, CD38,
GABRP, MRPL40, SORBS2, FLOT2, GPI, CYBB, IPO13, DEGS1, DPP4, DHCR24, AQP9, SELENBP1, DHRS3, UGT2B28, BPGM, CNN1, KLRB1, MSRB1, REG3A, MPST, CLEC11A, ANG, CSNK2A2, COX7A1, FGR,
ACSL3, DEFB1, PCGF2, CLDN3, XCL1, SLC3A1, LRIG1, AHCY, ELOVL5, NPR1, BTF3P11, NIBAN1, IL17RB, ALDH4A1, IRS2, TIMP4, DEFA4, RDH11, ZMIZ2, CEBPD, DENND2B, CYFIP2, MMP8, RNASE6, SLC7A8,
EIF3L, GLYAT, RGS10, C5AR1, MNDA, RFNG, COL9A2, ALDH2, NEO1, DAXX, FGGY, BAMBI, SND1, CD3D, S100A8, ELANE, CYP4F3, OSGIN1, PRF1, TMC5, CD7, SLC5A6, GSTT1, CCL5, BMERB1,
ZBTB18, BBS4, VTCN1, SV2A, DEPP1, IDH2, HDLBP, TXNL4B, ITK, CDH16, NKX3-1, CD3E, LTB, TUBB2A, RDH5, NBL1, CD74, TECR, ARG2, APOC2, NEU1, CHST2, CXADR, RNPEPL1, MICU1,
TST, TMSB15A, CD81, MMP12, VAMP5, ECHS1, GANAB, INHBA, UFD1, CAPG, GMPR, SC5D, PLEKHO1, VAV3, COA3, PEX11A, POLR2L, CSTA, GRK6, MAZ, GRB7, NUDT4, PPP1R1A, MDH2, CSGALNACT1

Decreased expression (249):
MAP7, MBOAT7, ID1, DHRS2, HSD17B2, TXLNA, HPGD, AMIGO2, CXCL14, RHOBTB3, TNS3, SERPINB5, S100P, SIK1, ACTA1, CA2, SLC38A1, EEF1A2, MAN2A1, TPD52, IGF2BP3, DKK1, KLHL41, AKR1B10, KRT7,
DDX21, MEF2C, MB, HOPX, VCL, TTN, TNNC1, RGS13, MYL1, MYBPC1, SNAI2, ITGA6, TIMM17B, SPINK1, IFI27, PHACTR2, SLC20A1, PAFAH1B1, DUSP5, F2RL1, ID3, COL4A5, HHEX, ADGRG2, MYOT,
BTBD3, MYL2, MIR22HG, CKM, FSTL1, S100A2, COL4A6, KRT17, TAGLN, RTN2, DUSP7, RPS6KA5, EIF5, TCF4, CYB5R2, FNDC3B, TNNI2, NPR3, COL15A1, TENT5A, PLPP2, SUB1, SLN, TPBG, XIC,
MAGEA3, CDC20, SPINK2, SNX7, DICER1, KLF5, IL13RA2, TMEM45A, TNNT1, MTCL1, PRKD3, TYRP1, DPYSL2, CCN2, RBBP4, DAPK1, PLXNC1, CA3, RAB1A, ETS2, EDN3, NLRP2, SOWAHC, CSRP3, NDNF,
RBM26, GPR87, TPM3, DSC2, PLAGL1, ABCG1, CLIC5, CBX1, FERMT1, ADGRG6, TUFT1, LOXL2, SSBP2, MARCKS, HSP90AA1, RAPGEF2, THBD, DHRS11, AIM2, HSPB8, TNNC2, HEPH, PDGFD, TMEM70, ACTB,
MLLT3, RHOF, FBXO11, LUM, ANXA10, TSPAN5, CGA, PERP, KRT14, PLK2, PPARG, MN1, PBX1, POSTN, CYP26B1, PTER, IL18, NTRK2, MAPK6, ENTPD4, SELENOP, TACC1, UAP1, MATN2, LRRC1,
FRZB, MMP2, CHP2, RYR1, ACTA2, FN1, C1QB, METRN, PTCH1, SPINT2, EGLN3, DDX3X, VPS35, GPX2, CDCA4, SEMA6A, ARHGAP32, FUBP1, LMO2, PELI1, ADAM28, ELK3, IFNGR1, WASHC5, ARL14,
TSPAN13, KANK2, MYH2, EZR, FABP4, SLCO4A1, TSEN34, SLC39A6, PDK3, LGALS13, SLC30A1, ACKR3, MYOZ2, CKS2, C1QA, AGPAT5, TFPI, SCGB2A2, LAMP5, TAF9B, ZBTB35, CFD, CALML5, SLC25A32, KDM6A,
DOCK9, PSMD11, GMFB, GLTP, CST1, EPB41L4B, ENTPD3, L1CAM, TNNI1, SRSF1, OLFM1, F13A1, STK26, RDX, DUSP12, KRT8, TASOR2, CCNB1, TLE4, REL, LPAR1, PMP22, FEZ2, ITM2A, COL4A2,
BCAR3, PCSK6, UBE2E3, ITPRID2, GJA1, CCNA2, BRCA1, HMGCS2, KLF10, TAGLN2, TYMS, CNOT7, DKK2, PNISR, SCGB1D2, DPP8, DKFZP586I1420, PLP1, TRIM29, CRYZ, ENPP2, CD163, MS4A12, RET

Link: https://ncbi.nlm.nih.gov/gene/1371
